# Brain Transcriptomic Tbr1-K228E Mutant GSE134526 1

Organism: Mus musculus
Source: Enrichr library RNAseq Automatic GEO Signatures Mouse
Set type: genes differentially expressed between conditions of a GEO RNA-seq study

Up-regulated or higher (250):
Hspbap1, Rnf114, Adam8, Cox16, Siglec1, Gm1818, Kcnrg, Zbtb34, Ssna1, Bora, Sft2d1, Chchd1, Nsun5, Gm9920, Ntmt1, Nipa2, Ube2g2, Gm13331, Vax1, Zfp114, Smug1, Gpd1, Apool, Gm13517, Ankub1,
Inhba, Npy, Dynll1, Timmdc1, Snrnp48, Nop16, Gm20438, Nlrp9c, Zfp429, Pmch, Igfbp3, Pex5, Ubox5, Rorc, Hhipl2, 2200002D01Rik, Nme2, Gypa, Nprl2, Zfp46, Adissp, Otulin, Ripk4, Zfp954, Ubtd1,
Camk2a, Dok3, Washc1, Mxi1, Smim5, Tbr1, Ifrd2, Polr2d, Wdr5, Spr-ps1, Tspo, Dnajb1, 4921524J17Rik, Stat4, Dnd1, Dcaf10, Spag17, Tnfsf9, Wrnip1, Nubpl, Cdhr3, Gm17969, Slc6a15, Prkcd, Thpo,
Col9a3, Ppp1ccb, mt-Co2, Dusp6, Gm28437, Rangrf, Cdk2ap2, Crip2, Oaz1, Fam186b, Snrnp27, Gm10337, Rrp15, Gas2l2, Kctd10, Kpna2, Banp, Msl3, Abhd17c, Slc66a2, Bahd1, Nbeal2, Top1, Mims1, Capn12,
Gmpr2, Siah2, Cnih4, Phf23, Itch, Zbtb2, Mgst2, Gm9964, Cela2a, Utp3, Grid2ip, Gm20517, Eif2ak3, Myo5b, Hmgb1-ps2, Josd1, Capza1-ps1, Kcnj15, Ripply3, Nadk, Lbr, Has3, Marcksl1-ps4, Gcg, Cyp27b1,
Ephx3, Dnttip2, Sdc1, Lpar2, Ttll3, Gm44790, Gm4742, Prmt2ip, Ccdc51, Acvr1c, Gm9978, Stip1, Zc3hav1, Bcorl1, Spty2d1, Zbtb32, Fam53c, Nlrc3, Sphk2, Gm29288, Sgce, Cmc4, Prdm15, Gskip, Ptpn1,
Plscr5, Gm35549, Steap1, Zmynd19, Tmem11, Peli2, Neurod4, Lratd2, Gm5403, Zfp418, Fgd3, Trmt44, Ski, Gm10033, Pprc1, Mkks, Otud4, NAT6, Slc16a8, Slc4a11, Tsen54, Wtap, Smim30, Gm8502, Zfp955a,
Prtg, Rps6kb1, Ttc29, Spmip6, Cfap276, Fosb, Fhl4, Gm13988, Pasd1, Dpf1, Cd300ld, Nup62cl, Sema7a, GM20425, H2ac10, Pnma1, Fzd5, Bri3, Bzw2, RP24-502D8.3, Srsf9, Necap2, Pcdhgb8, Nr2c2ap, Nutf2,
Pabpc1l, Maf1, Slc60a2c, Leprotl1, F10, Slc45a3, Esm1, Mrpl23, Ddx31, Mitf, Psme3, Naaladl2, Slco4a1, Pnrc2, Ptp4a2, Mllt6, Fezf1, Tph1, Dio3, Gm14117, Kcnj2, Arl6ip6, Sar1a, Gm14308, Traip,
Fbxl13, Isg15, Asb6, 1110004F10Rik, Ruvbl1, Pnp2, Gm3095, Adh1, Krt35, 4933402D24Rik, Brs3, Tmem236, Clint1, Rax, Gm14593, Xlr3b, Trh, Eva1a, Gm8797, Gapdh-ps16, Baiap2l1, Jrkl, Skint8, Slc2a8, Pla2g4b

Down-regulated or lower (249):
Drd5 Uros Gm9776 Tmem260 Clec18a Mmp15 Mtmr2 Slit2 Gm13163 Abhd16a Nsmaf Il20rb Zmpste24 Gm5067 Gm3468 Pp2d1 Gm13033 Dym Gm14542 4933407L21Rik Ttc36 Or6z1 Zfp346 Armcx5 Daam2
Pde3b Fam47e Pcdhb2 Egfr Dlgap2 Pcdhb14 Vamp1 C1galt1 Shisal2a Naif1 Fam163a Kif16b Igdcc4 Gm9887 P2rx5 GM43518 Med16 Galnt11 Gm3500 Gm13340 Gm14226 Fgf5 Ndn Pramel21 Epg5
Disp3 Gm4617 Prop1 Aicda Vmn1r4 Rapsn Hexim2 Sepsecs Ppp1r36dn Ino80c Ptpn7 Whrn Ston2 Nppa Rps4l P2ry10b Hyal3 Zfp771 Fat1 Tex29 Pym1 Txk Asb5 Gm9830 RP23-145I16.3
Zfp872 F2rl2 Akap13 GM10038 Lrpap1 Lypd6 Tmem18 F930015N05Rik Rps27a-ps3 Gm5345 Gm5620 Catsper2 Yipf2 Adamts17 Galnt18 Ddt Gm3696 Pabir1 Zfp696 Npl Irs1 Ccdc158 Zzef1 Lbhd2 Cybrd1
Ttll9 Gm20422 Prkdc Taf9 Gm17131 Scube2 Mroh1 Duxbl1 Cog1 Gm10548 Acot2 Zfp541 Efhb Abcd4 Tarm1 Rnf223 Togaram2 Tnc Gm16184 Gm15459 Gm11870 Castor1 Actrt3 Rhobtb1 GM21962
Mocs1 Ttc22 Ptpru Epcam Jdp2 Avpr2 St3gal4 Sat2 Prex1 Rgs13 Prrg1 Slc26a9 Fcgbp Smc1b Galns Magee2 Cnnm2 Grem1 Gm10988 Scand1 Rag2 Gm6473 Exph5 AC168977.1 Gm21596
Ly86 Slc26a8 Trmt11 Gpr157 Gm3883 Pde6a Lrrcc1 Mdh1b Cyp2s1 Cybb H2-Q7 Gm14018 CR974586.1 Gm12346 Trpc6 Ceacam2 Lrp2 Ca4 Nr6a1 Akip1 Chchd5 Pcdhb16 Srp54a Erdr1x Hes7
Tmem254 Ferd3l Unc5b Atpaf1 Alox8 Dand5 Lrrc31 Naglu Fscn2 Duxf5 Dffb Eya4 Wdr53 Sgcb Btbd6 Adra2c Acss2 4921513I03Rik Snx21 Clip4 Espn Abca8b Eif2ak2 Fuca1 Cytip
Gm16588 Ttc39b Sfrp2 Lmf1 Slc38a6 Gm29603 Piwil1 Adgre1 Vmn2r29 Prx Pced1a CK137956 Ccdc190 Sgsh Coq8a Il18r1 Ren1 Slc25a35 Mettl25 Maml2 Ppp1r1c Spdya Amigo2 Sil1 CT868723.1
St14 Rps12-ps9 Gm6641 Gm12397 Dmkn Dnah8 Rassf10 Lipt2 Specc1 Tshb Tm9sf4 4930578G10Rik Iars2 Zfp133-ps Gp1ba Atp2b4 Adamts3 Nhlrc3 Rft1 Kcns1 Endog Pcdhb21 Tbc1d4 Mtmr7

Study: GSE134526
